Set: LJP006 A549 24H-AZD-7762-1.11
Species: Homo sapiens
Database: Enrichr library LINCS L1000 Chem Pert
Set type: genes differentially expressed after treatment with a drug or compound
Resource: https://clue.io/

Up-regulated or higher (70):
MYLIP, USP6NL, KRT14, PTCH1, BEX4, LAMP1, KRT15, TOX3, CD37, GADD45A, DSP, PDCD4, IRS2, PTN, TFF3, SCNN1A, SULT1A1, KRT6B, OAS1, SCGB2A2, LGALS3BP, SFRP1, CLDN8, AMIGO2, TRIM22,
H2BC12, S100A7, TMT1A, AREG, CLCA2, TP63, SLC39A6, FDXR, DDB2, CCNG2, CXADR, KRT6A, KRT17, H2BC5, NEBL, SCPEP1, EPS8L2, CCL5, PLCB4, H2BC12L, WIF1, MAPK13, HOPX, H1-2, CDKN1A,
ZMAT3, CX3CR1, GAA, WNT5A, MYO6, RAB11FIP1, NDRG1, SYT1, MYLK, OPN3, ISG15, SESN1, TICAM1, BTG2, DEFB1, HPGD, MID1, DDX3Y, PLD3, P2RX4

Down-regulated or lower (37):
- CKLF (chemokine like factor)
- MMP9 (matrix metallopeptidase 9)
- SRGN (serglycin)
- GINS2 (GINS complex subunit 2)
- TFRC (transferrin receptor)
- DUOX2 (dual oxidase 2)
- MCM6 (minichromosome maintenance complex component 6)
- PLOD2 (procollagen-lysine,2-oxoglutarate 5-dioxygenase 2)
- NR2F2 (nuclear receptor subfamily 2 group F member 2)
- RFC2 (replication factor C subunit 2)
- MUC16 (mucin 16, cell surface associated)
- LTF (lactotransferrin)
- NGRN (neugrin, neurite outgrowth associated)
- CP (ceruloplasmin)
- MCUB (mitochondrial calcium uniporter dominant negative subunit beta)
- POLE2 (DNA polymerase epsilon 2, accessory subunit)
- COL3A1 (collagen type III alpha 1 chain)
- LYZ (lysozyme)
- RGS1 (regulator of G protein signaling 1)
- ACTN1 (actinin alpha 1)
- COL6A3 (collagen type VI alpha 3 chain)
- GINS1 (GINS complex subunit 1)
- H4C3 (H4 clustered histone 3)
- RAB31 (RAB31, member RAS oncogene family)
- COL1A2 (collagen type I alpha 2 chain)
- TM4SF4 (transmembrane 4 L six family member 4)
- NUSAP1 (nucleolar and spindle associated protein 1)
- S100P (S100 calcium binding protein P)
- SCD (stearoyl-CoA desaturase)
- LCN2 (lipocalin 2)
- CCNA2 (cyclin A2)
- ZIC1 (Zic family zinc finger 1)
- PCOLCE2 (procollagen C-endopeptidase enhancer 2)
- UGDH (UDP-glucose 6-dehydrogenase)
- BGN (biglycan)
- BRCA1 (BRCA1 DNA repair associated)
- PAFAH1B3 (platelet activating factor acetylhydrolase 1b catalytic subunit 3)
